Gene list: ATP5MF
Species: Homo sapiens
Database: Harmonizome dataset CM4AI KOLF21J CRISPRi Gene Perturbation Atlas
Description: ATP synthase membrane subunit f (NCBI Entrez Gene Database, 9551)
Set type: gene perturbation
Association: gene-gene perturbation associations by differential expression of gene A following perturbation of gene B
Measurement: gene expression by RNA-seq

Increased expression (344):
TMEM236 SACK1A CCKBR PTGER4 ABCB1 POLM ABO OPRK1 BCL6B GDPD3 TCEA1 CFAP52 NOXO1 GLIPR1L1 UBXN8 RUMY3 NFAM1 MYOT FOS SH3GLB2 ST18 TAC1 GLYCTK PCDHGA8 SLC2A2
CCNA1 FGF23 CASS4 IL11RA GABRE NGF GGTA1 ELAPOR1 NELL1 PLSCR2 LTBR ARHGAP40 GPRC6A PCDHB13 PDE6G ARHGEF35 SOX7 NOD2 RASA4B INHBA CD6 TCHH SERPINE3 OR52A5 SPAM1
CYP2A13 DCAF4L1 RAB9B EPPIN AKR7L GFRA3 MYO7A PKP1 HES3 UPB1 CDKN2D KYNU CCDC38 SUSD5 YY2 SHD LGR5 HBD CRYGS CAPS LGALS2 CLCN1 LOC105378220 KCNU1 CFAP54
SLC10A5 PRSS35 DLX4 KCNE2 GJB3 KCNJ4 SULT1A3 TLX2 CLCF1 SHCBP1L GIMAP4 SLC23A1 ARHGEF15 PTGFR HAS1 NCKAP1L PTGER2 RPL36 GNAT2 ZNF763 SPMAP2L KRT86 SLC2A7 ACSL5 RPS2
NBPF14 FAM228A GATA5 CLEC6A MLANA ATP6V1G2 ASIC4 SHC4 FGFBP1 ATP2B3 UNC5CL CCER2 SPMIP9 LOC114841035 DNAAF19 TMSB15C FAM240C IL6ST-DT SERTM2 H2AC1 NFILZ FNDC11 ALKAL1 CFAP157 RTL5
LOC122539214 CCR9 FOXI3 RASAL3 VIT CCDC17 CRAT KY GDA WSCD2 PCDHA6 ACTL8 OR2A5 CPED1 COL19A1 LOX GJA4 FAM187B CLDN9 ITK GNPDA2 C1QTNF1 ZAN ZNF25 BHLHA9
TLR7 CYP3A4 NR1I2 NR1I3 PTP4A1 AXDND1 TNFRSF19 TNFRSF18 EDAR ENPP6 TEX14 VTCN1 DNTT RRH SCN3B BCO1 LMOD1 ABCA12 ABCA10 C9orf57 PCDH17 SFN SLC31A2 SLC51B LCP1
KLK13 LRRC74A OR56B1 FSTL3 THBD PCDH12 PTGDR C2CD4A BATF2 ZP1 DUSP28 GP1BB FOXP2 EFCAB9 PCDHGB1 SPTBN5 SLC13A2 LRRC46 KCNS1 CXCR4 KCNF1 PDCD1 ZNF540 BOLL FAM163A
ZNF474 SPATA32 CHRFAM7A NOX1 GAB3 SYTL3 KCNH3 GLIPR1 HIGD1B MAFF WFDC13 ACADL GFY DCX SPINT4 ICAM1 GRM2 EXD1 ZNF835 ZPBP NKD2 EOMES ACSS1 WNT4 KCNA1
MAP3K8 GPR78 ALOXE3 PDCD1LG2 KIF12 LY96 PXT1 HES7 AMDHD1 MESP1 HLA-DOB AGBL1 PHOX2A LY6G5C FANK1 MOB3C SHBG TMEM213 GALNT9 OR51I2 ZNF408 PRCD TPPP3 NKX6-2 F3
PRSS16 CNIH2 TYW5 ZNF354C AMPD2 TMEM169 NACA NPM1 FBXL4 CCDC186 TAF1D PSMA3 COX4I1 PM20D2 MRPL50 ZIC5 LAMC3 RPL12 XPO7 GARS1 GAL3ST1 MGAT2 TGIF1 RPL18A SLC16A10
CMTR1 RPL37 NCLN NFYC ICOSLG PSCA RPL28 NCR1 CYP19A1 ZNF274 FAM124B GNS HDGF TGFBI HNRNPA1L2 ST8SIA5 MAP6 GEMIN8 RPL8 NUDT3 KBTBD7 LRMDA STK11IP RACK1 IL11
ZNF770 RPS19 ARID5B C15orf61 TMEM184C CHMP5 EVI5L SSU72 RPS23 ZNF771 ST6GALNAC3 SLC9A6 POU5F1 DNAJB4 RPS25 UGP2 IL34 GPR160 RPS4X UTRN TMEM259 RPL29 RPL7 PFDN4 PXYLP1
CACFD1 INPP5B ANKRD13D SMG9 VKORC1L1 LDB1 BCL10 DRC9 RPL3 RAB17 ZNF569 RPL39 TPI1 FAHD2B YBX1 RUSC2 CLDN3 FTL GCDH

Decreased expression (167):
SSPN, UBXN11, ZNF707, P4HA3, ABCG2, ZNF746, SRSF6, TAS2R31, AQP5, PABPC4L, NPHP1, TLR5, GOLGA6C, ZNF747, TFAP2E, ZNF491, ZNF404, B3GALT4, PPP1R3D, ZNF829, TMC4, TOMM40L, ACKR4, TINCR, CNBD1,
CPM, PLEKHD1, TMED6, CACNG4, CFAP126, LOC124902694, DAGLA, SAXO4, SEPTIN5, ADPRHL1, FBXL22, VPS26C, SLC2A8, HSD17B6, SAMD14, FAM133A, ADORA2A, MSS51, XNDC1N, CAMK1D, GPR37, RPRD1B, ZNF277, HK1, NBPF26,
ZNF805, ACCS, CDH7, C2orf92, GNG12, SRPRA, IFT172, ST8SIA1, B3GALT6, LMAN2, SHB, PPIH, TMEM9, MTAP, GOLM2, MAP3K1, LETM1, PCSK5, RCL1, CHKB, ZNF318, CDPF1, WDR26, VGF, SLC25A14,
LLGL1, FAAH, DCLRE1A, C6orf47, UBR1, PLEKHO2, RIF1, COMT, TIRAP, ZNF708, ERF, ZNF141, DBNL, SCP2, CFAP57, MINDY4, HELLS, ATP5MF, UBE2D4, COX11, NUAK1, PRKCA, EXOSC3, SMN1, RBM11,
CAPN12, ZBTB34, FBXO31, KDF1, PTPA, RPTOR, PARD6B, CYP27A1, CHRNA5, MYO9B, FAF2, STOM, PDK2, CEP85, TADA2A, PNPLA2, PSPH, PAK4, GPM6B, RAD51, TRIP4, ARFGAP2, CPOX, RMND5B, SHISA9,
CHST14, RHOBTB2, HNRNPC, TPP2, RAB37, SYNGR1, RBPMS2, MINDY1, ZHX1, DENND1C, H2AC21, VPS11, STAT4, GMEB2, FBP1, SPDL1, CENPT, ESS2, ZNF283, TMEM120B, RASA1, ZNF345, NKRF, NCKAP1, GMPS,
TNFRSF10B, HDAC7, ORC3, DBF4, NUP214, KANSL1, TANGO6, AKAP8, ELK4, CACNA2D1, ARL16, COL5A2, PJA1, C1GALT1, ATP6V1H, IL6ST, MYO1E
